BRD-K36740062_GSK-1070916_PC3_24_h_0.04_um
Homo sapiens, Harmonizome dataset LINCS L1000 CMAP Signatures of Differentially Expressed Genes for Small Molecules

Set type: small molecule perturbation
Association: gene-small molecule associations by differential expression of gene following small molecule perturbation
Measurement: gene expression by L1000 assay

Increased expression (33):
PRAME TFF1 PSAP SLC6A8 PKM OXTR PELO COL4A2 AREG HPGD YTHDF1 NEDD9 LMCD1 NPR3 BCL2A1 SCYL3 ACLY SLC12A2 TFF3 KRT8 CYP1A1 CA2 MT1M PTGER4 1060P11.3
FBXO11 RTN2 ENO1 GRN BTG3 CD24 CCN3 MAMLD1

Decreased expression (31):
- ABLIM1 (actin binding LIM protein 1)
- AKR1B10 (aldo-keto reductase family 1 member B10)
- ASPH (aspartate beta-hydroxylase)
- AUTS2 (activator of transcription and developmental regulator AUTS2)
- BCL2 (BCL2 apoptosis regulator)
- C3 (complement C3)
- COL1A2 (collagen type I alpha 2 chain)
- CPVL (carboxypeptidase vitellogenic like)
- CTSH (cathepsin H)
- CX3CR1 (C-X3-C motif chemokine receptor 1)
- F3 (coagulation factor III, tissue factor)
- FABP4 (fatty acid binding protein 4)
- FGG (fibrinogen gamma chain)
- G0S2 (G0/G1 switch 2)
- GNAQ (G protein subunit alpha q)
- GNG11 (G protein subunit gamma 11)
- HACD2 (3-hydroxyacyl-CoA dehydratase 2)
- HOPX (HOP homeobox)
- HP (haptoglobin)
- IDH2 (isocitrate dehydrogenase (NADP(+)) 2)
- IGLL1 (immunoglobulin lambda like polypeptide 1)
- LMO3 (LIM domain only 3)
- PIH1D1 (PIH1 domain containing 1)
- RARRES1 (retinoic acid receptor responder 1)
- RGS4 (regulator of G protein signaling 4)
- SLPI (secretory leukocyte peptidase inhibitor)
- TACC2 (transforming acidic coiled-coil containing protein 2)
- TCF4 (transcription factor 4)
- TOMM70 (translocase of outer mitochondrial membrane 70)
- TRIB2 (tribbles pseudokinase 2)
- TSPAN5 (tetraspanin 5)
